Abcb5 Overload Wounds Interleukin-1 GSE125829 1
Homo sapiens, Enrichr library RNAseq Automatic GEO Signatures Human

Study: GSE125829
Set type: genes differentially expressed between conditions of a GEO RNA-seq study

Up-regulated or higher (250):
SCUBE3, BID, NDUFA1, STRADB, COX7A2, MTPN, IL4I1, RAB38, ATP10D, PRSS23, FEZ2, TRIAP1, PFDN1, CCT3, MAP2K1, PRNP, YRDC, TM4SF1, MRPS35, TOMM20, PLCH2, MPC2, IL18, COL4A6, ODC1,
CTD-2616J11.11, CNBP, CIAPIN1, SLC25A17, C10orf88, COPRS, TCTA, AREG, GSTO1, HMGA2, NAA15, LAMA1, PSMB1, CORO7-PAM16, RNASET2, ARHGDIB, KRT19, GLA, SRPRB, HOPX, PLAT, CPA4, SIX4, AC078899.1, TLR4,
NDP, DCAF13, HSPD1, STARD13, PTX3, ENPP1, ENDOD1, POMGNT1, UCHL1, SFXN1, POLR1F, YKT6, AKIRIN1, TMED9, PLEKHB2, M6PR, TTC4, ATP5F1B, ATP5MJ, SINHCAF, NDUFAF8, MAST4, ATP5MC3, EIF4E, CD82,
IKZF2, KITLG, DCSTAMP, DNAJB4, RGS4, PPP4R4, ENO1P4, CKAP4, RPS7P1, TFPI2, THSD4, ITPRID2, OCA2, TGIF2-RAB5IF, GOLM1, RAB43, AC007318.5, CDKN2B, SKIC8, MYPN, NDUFAB1, PRDX3, MAMDC2, UQCRC2, MLEC,
ALDH18A1, ADAM9, TAF9, ATP1B1, ADAMTS1, LOXL2, SOX17, RAB8B, TIMM23, DCBLD2, LIMS4, ACO1, S1PR3, SGK1, ADGRL2, TIMM8A, BCL2A1, COL9A3, PARK7, TRPC4, APMAP, WDR36, CAV1, F2RL1, EPHA4,
WDR77, ALDH9A1, P3H2, FLT1, PCDH7, ATP5MC1, KRT34, NPM1, CXCL8, TCP1, DERL1, TSPAN5, HNRNPC, CCT4, NECAP1, PYGB, CCT6A, EBPL, ENC1, SSTR1, ARPC5L, ZNF185, RPS27L, TFRC, NLRP10,
PDK1, DUSP14, PKP1, TOMM5, SLIT2, SEMA3A, AGTR1, SERPINI1, RELN, NANS, STRIP2, DDR1, ETNK1, MCFD2, COPS9, FAM162A, REXO2, ECHS1, TMEM14B, MRPL14, RNF128, CAP2, PSMB5, ITGBL1, HHIP,
ERRFI1, NTN4, NECAP2, PSMA5, MRPL51, GIPC2, ARPC4, RPIA, ENO1P1, SELENOT, SMIM11B, ZBTB18, UAP1, FABP4, RTCB, SLC35E4, AFAP1, SELENOW, REN, PMAIP1, ATP5F1A, STRAP, MGAT2, PAICS, FAP,
ILF2, TCP11, AC009487.6, TIGAR, HSPA8, JPT1, PRELID1P1, ATXN10, NRG1, RPS21, SLC25A3, CALCRL, SRGN, LARP4, RCAN1, WLS, TMSB4X, PPP1R3C, C1orf226, TFB2M, UQCRFS1, BCCIP, POP1, CTD-2369P2.12, PLOD2,
TTLL11, LDHB, ANXA2P1, ZIC1, NMT2, SCN9A, RGS5, IL7R, MARCKS, GLIPR1, EFHD2, SLC8A1, PSMA6, SPRED3, FAS, ERLEC1, PLA2G15, CDK8, EIF3M, DCUN1D5, TRBV12-4, AK2, TMED7, KRTAP1-5, UHMK1

Down-regulated or lower (250):
CROCC2 HS3ST2 CACNA1D CCR4 CPNE4 TIMP2 ZNF536 PBX1 SMARCA2 GADD45G NFIC SLC26A10P BHLHE22 ZNF704 PHF24 ECM2 CCL13 MTRNR2L1 DOK6 ANKRD13C-DT ZCCHC14 OSCAR RP11-452D12.1 DNM1P47 MAFB
STARD9 ALDH2 SMO RUNX2 DPP4 RSPO1 SSPOP GRIA4 GOLGA6L4 COL23A1 CYP2E1 RASL11B PLPP3 ABCA13 KALRN GLUL CCL26 ZKSCAN8P1 RFTN2 MT-CO3 CHD2 ALPK1 RP11-77K12.1 CYP1B1 SLC17A7
CCDC146 CLK2 XPNPEP2 RBP1 CEMIP SLC25A27 MT-ND1 GRIN2B ABCB4 PRG4 GYG2P1 PLEKHD1 MTRNR2L6 ESYT3 NHS TSHZ2 ZEB1 H1-10 MIR1915HG PCDHB7 CNNM1 OR2A9P TWIST1 RAB13 C1S
SPSB2 TYMP RP11-255H23.2 P4HA3 COLEC12 PDE1A ZDHHC15 AC069368.3 SEZ6 ARHGAP28 MKX CNTN2 MTCL1 CAPZB FBXO32 CACNA1C ACACB MTRNR2L12 C1R RUNX1T1 ATP6AP1L FBLN1 MT-CYB TSPAN18 DLG5
CYP2T1P BDH1 AC074141.1 AC009950.1 NHSL3 ZNF608 GS1-259H13.13 IRX6 SFRP2 MYO15B PHF21A HIP1 MARCHF9 NPR2 EPHB3 JAKMIP3 DNM1P46 CPT1A UPF3A MAP7 PTGS1 C3 UCP3 KAT6B MT-ND2
INSR MT-CO1 SNAI3 NUPR1 RHBG ADAMTS5 CLDN18 NIPSNAP3B MTRNR2L8 PCDHA3 LSAMP EMP2 PGGHG SPMIP4 MT-ATP6 TCF7L2 INAVA ANKRD6 CSPG4P10 ZNF521 AHRR ERV3-1 HOXB3 COL7A1 SYNM
EDNRA PLXNA4 RND2 FTH1 PROCA1 DSC3 ZBTB20 RGMA AC010970.2 FO538757.1 CYP39A1 CCDC144BP LMO3 ANPEP ADAMTS10 CDK5RAP2 BICC1 LRRIQ1 GREM2 STOX2 ZBED3 TTLL3 TSC22D3 CDC50B MTSS2
TEX35 ANO8 DNAAF11 GPRC5C CCDC125 DNAI1 DUSP15 WIPF1 C1QTNF7 TRPV6 AMY2B RARG ITSN1 COL6A2 DEGS2 MMP3 CRIP1 EFS NACAD ZNF853 PRODH NFIX ARL4C ELMOD1 MT-ND5
WNT7B HRNR MAP1A ADAM28 C2 SLC1A2 GLI3 MT-ND4 CHD3 DPEP1 SYNC NUMA1 PDPN JPH3 TRAM1L1 TRIM66 CPAMD8 INSYN1 SZT2 CYP26B1 C2orf81 APOD JDP2 PRSS51 NDRG2
MRGPRF RP11-490G8.1 CLDN23 STX16-NPEPL1 TRABD2B MMP2 BEST1 MINDY1 PTMA TMEM150C PCBP3 PMP22 FRG2C NDNF MYO1D ROBO2 RBP4 SPOCK1 NTN1 MAP2K6 CTD-2319I12.10 LSMEM1 MT-CO2 PRRT2 COL6A3
